GPALPP1
Homo sapiens, CM4AI KOLF21J CRISPRi Gene Perturbation Atlas, Harmonizome

Up-regulated genes (215):
ACADS, ACP5, ADAM11, ADAM21, ADPRHL1, ADRA1A, AFAP1L1, AKR1C3, ALOX15, AMOT, APBB3, APCDD1L, APOA1, ARHGDIG, ASCL3, BCL3, BEX5, BUD31, C11orf96, C22orf15, C2orf81, C6orf118, CA13, CACNG6, CALB2,
CALD1, CALHM5, CALHM6, CCDC68, CD34, CDH7, CDKL2, CER1, CERS3, CFAP54, CHCT1, CHD1L, CHEK1, CHL1, CKMT1B, CLEC19A, CMC4, CNTN3, CPB2, CRHR2, CUL9, CYTIP, DACT3, DDR2, DEGS2,
DNAL1, DPH6, ECRG4, EEF1AKMT3, EHD2, EMX1, EPN3, EVI2B, EYA4, FAM13C, FAM228A, FAM89B, FBXO4, FFAR4, FGF22, FGF6, FILIP1, FITM2, FLRT3, FMN1, FMO2, FNDC1, FOXP2, FPR1, GDA,
GLB1L2, GLRA1, GPSM3, GRHL3, H2BC17, HAO2, HHIP, HPD, HPGD, IGFBP3, IL18BP, IL1R1, IMPG2, INSYN1, IQCE, IRF7, KIAA0825, KLHL17, KLRF1, LCAT, LDHAL6A, LENG9, LIN7B, LYL1, MAP10,
MAST3, MED20, MEIS2, METTL25B, MICAL2, MITF, MOB2, MYH11, MYL11, MYOCD, NAGPA, NANOGP8, NAP1L4, NBPF10, NEK10, NIPSNAP3B, NLRP14, NOL3, NPB, NPIPB7, NPTXR, NR1I2, NRGN, NRN1, NTPCR,
NUDCD1, NUDT8, NUTM2A, OCA2, OXNAD1, P2RX7, P4HA2, PAMR1, PCDHB16, PDE11A, PDE1C, PDE2A, PECAM1, PKD2L2, PLCL1, PLIN5, PNMT, POTEI, POU4F1, PPP1R14A, PTGES, PYGO1, RAB32, RENBP, RGPD1,
RGS4, RRP1B, RSPH10B, SCML1, SCUBE2, SDR42E2, SEMA3G, SEPTIN4, SIGLEC10, SLC2A7, SLC35E1, SLC35F4, SLC6A12, SLC9A7, SLITRK4, SPATA2L, SPATC1, SPATS1, SPDYE12, SPDYE21, SPMIP4, SPMIP9, SPON2, SPTBN5, SPTLC3,
SREK1, SSTR5, SULT1A2, SULT1C2, SUN3, SUSD5, SYT12, SYTL4, TAP1, TAS2R20, TFEB, TLR3, TMC2, TMEM184A, TMEM220, TRIM54, TRPM5, TRPV5, TSLP, TUBA3D, UBE2T, UPK3A, USP22, VDR, VSIG1,
VWA5B1, VWA5B2, VWDE, WDR83, WLS, WNK4, ZBTB22, ZBTB24, ZCCHC18, ZFP57, ZNF181, ZNF432, ZNF853, ZNF862, ZNRD2
